CPC014 HT29 6H-a2478-10.0
Homo sapiens, Enrichr library LINCS L1000 Chem Pert

Set type: genes differentially expressed after treatment with a drug or compound
Resource: https://clue.io/

Up-regulated or higher (27):
ADAMTS7, AKAP10, AKR1A1, AKR1C3, AP3S2, APBA1, AR, ARHGAP28, AVP, C1orf35, CAPN9, CCDC144A, CD8B, CD93, CEP72, CYP2A7, DEFB1, ESRRA, FBXO24, GBE1, ITSN1, KIT, PARD3, PLS1, PPP2R5B,
RIPOR1, SIGLEC8

Down-regulated or lower (26):
AAK1 ABCA5 AK2 ALX3 ASGR1 BAHCC1 BECN1 CLN5 COLQ CUL9 DNTTIP2 DUSP4 EIF4B ELAVL1 FGA FUBP1 GHITM LPGAT1 NAV2 NIPSNAP1 SH3BP5 TSPAN3 TUBB6 UBE2L6 UBE3C
YRDC
